Set: CRCGN014_HEPG2_3H:I07
Species: Homo sapiens
Database: Harmonizome dataset Carcinogenome Chemical Perturbation Carcinogenicity Signatures
Description: disodium 2-({4-[ethyl(3-sulfonatobenzyl)amino]phenyl}{4-[ethyl(3-sulfonatobenzyl)iminio]-2,5-cyclohexadien-1-ylidene}methyl)-5-hydroxybenzenesulfonate 20.28 um perturbation at 3 h in HEPG2 (Carcinogenome)
Set type: small molecule perturbation
Association: gene-small molecule perturbation associations by differential expression of gene following small molecule perturbation
Measurement: gene expression by L1000 assay

Increased expression (31):
HERC6, CCNF, LCN2, SQOR, VGLL4, EPHB2, P4HTM, DIPK1A, CSK, PLSCR3, SATB1, TPD52L2, GPER1, ATP11B, CBR1, ABCC5, PLSCR1, PKN1, GNG5, MX1, HERC5, EGF, NHP2, OAS3, POLG2,
TPX2, KLK6, ALOX15, CTDNEP1, SULT2B1, IFI44

Decreased expression (24):
- ST6GALNAC2 (ST6 N-acetylgalactosaminide alpha-2,6-sialyltransferase 2)
- LDHD (lactate dehydrogenase D)
- TM9SF3 (transmembrane 9 superfamily member 3)
- DNM1L (dynamin 1L)
- OXA1L (OXA1L mitochondrial inner membrane insertase)
- C2CD5 (C2 calcium dependent domain containing 5)
- CASP7 (caspase 7)
- EIF5 (eukaryotic translation initiation factor 5)
- HSD17B11 (hydroxysteroid 17-beta dehydrogenase 11)
- CCNB1 (cyclin B1)
- ZNF586 (zinc finger protein 586)
- NR2F6 (nuclear receptor subfamily 2 group F member 6)
- SLC7A5 (solute carrier family 7 member 5)
- NGRN (neugrin, neurite outgrowth associated)
- RFC2 (replication factor C subunit 2)
- AQP8 (aquaporin 8)
- CD320 (CD320 molecule)
- VSIG4 (V-set and immunoglobulin domain containing 4)
- CCNB2 (cyclin B2)
- FGFR4 (fibroblast growth factor receptor 4)
- TDP2 (tyrosyl-DNA phosphodiesterase 2)
- NEFM (neurofilament medium chain)
- SLC26A2 (solute carrier family 26 member 2)
- TES (testin LIM domain protein)
